BCL6 KD human GSE45838 sample 1815
Homo sapiens, Enrichr library Gene Perturbations from GEO

Study: GSE45838
Set type: genes differentially expressed after knockdown, knockout, mutation or overexpression of the named gene
Resource: http://www.ncbi.nlm.nih.gov/geo/

Up-regulated or higher (288):
COMP, LINC02961, P3H3, LOC339593, SOX1-OT, FAM209B, COL6A6, DRC1, MSTN, PRKXP1, ATP8B4, CACNA1S, DCAF12L1, NANOS2, ADAM6, BOLA1, PHETA1, APOBEC1, ADIG, LOC100507652, STAR, TIGD6, IQCF4P, LOC101929570, TSIX,
DPPA3, BCHE, LOC101927018, UPP2, FXYD1, FAM95A, DPY19L2P3, SACK1B, PRO2949, FREM2, RBPMS2, C9orf57, LINC00458, TNMD, WFDC13, NPTX2, LOC728868, PCDHB16, VGLL2, LOC101928446, C1QTNF4, CCN6, SOST, SEMA3G, LPAR4,
BBS5, DIPK1C, KERA, MGAT4C, MIR3976HG, CYP4F30P, LOC645739, SCARNA2, CAPZA3, WNT7A, TENM2, C1orf162, LOC101926892, LOC340178, DCSTAMP, LOC101927310, LOC100289436, TRIM6, TCIM, CASC18, CXorf58, PLA1A, KCNG3, LGI1, IL17F,
LOC284950, LOC101927282, TLX3, OR2W3, LINGO1, TNNT3, ACE2, LOC100130911, LOC101928167, LOC101928505, LOC101929719, MNDA, GRIK4, LOC643549, ADRA1B, PPBP, FOXB1, TUSC1, TAS2R5, ZNF788P, LINC00319, CSKMT, LOC652276, C8G, GCG,
HAVCR1, KRTAP1-5, FLJ23519, POU1F1, ZRSR2P1, CCDC26, POM121L10P, FLJ25758, CCDC141, CCDST, LOC101926996, GLRA1, IL17A, KLHL11, C9, SPANXA2-OT1, LOC146513, LOC403312, CATSPERD, VPS37B, MAGEA11, SPMIP5, LOC100287331, KIT, CD177,
LOC100134368, H2AB3, KRTAP4-4, LOC102724094, LOC100508544, ARMH4, NXPH1, MYH16, TMOD4, LOC101927081, C17orf67, PLCL1, SYNPR-AS1, LOC100505928, C11orf40, LOC100505685, LINC00566, FIMP1, TRBV10-2, KRTAP1-1, LOC79999, TMEM254, SEMG1, DPY19L2P2, DPY19L2P4,
ANKFN1, ANP32D, LINC01590, CCR6, BTBD18, ETV2, SEPTIN10, PCDH8, LOC400768, LINC01242, LOC400692, CARTPT, FAS-AS1, IMPG1, LOC101927604, RIT2, LOC100128175, LOC100510009, CNMD, ZNF280A, MICAL2, ACTR3C, LOC101928273, CCDC140, LOC100286993,
KRT6A, GZMB, DLX5, KRT16, C4orf17, PSTPIP2, NEIL2, CCDC102B, FOXL2, CNFN, LOC401220, MYL11, MGC4859, NOD2, OTOR, ZNRF2P1, GPRC6A, DUOX2, LOC100507060, SLC6A1, RPTN, DNAJB7, SERPINB4, MINPP1, GPX8,
ACOT12, LOC101929486, LRRC4B, PIK3C2G, LINC00567, OR52A1, PDZK1, VSTM2A-OT1, PTX3, LIPG, DNAJC27-AS1, ASIC2, TGFB1I1, SLC4A9, LOC253805, LOC285889, MAGI2-IT1, LOC283745, RAPGEF4, LOC400590, SPRR2G, LOC100510640, PPP1R3C, TMEM88, DYNLRB2,
SHISA2, NEGR1-IT1, WNT7B, LINC00529, C1QTNF9, SBSN, PODXL, LOC645485, DGCR6L, HCAR1, UMODL1-AS1, SPINK13, TAFA2, NEUROG1, ZIC3, LINC00968, ZBBX, TET2, HEATR4, LINC00635, EVA1C, ZNF713, SNORD114-3, TPTE2P2, SCART1,
LOC642426, SFRP4, LINC00558, LOC101928618, LOC100287951, ART4, FAR2P1, LOC101927273, LOC101928597, ZNF804B, TEX46, SLC7A13, OR5V1, SPHK1, FGF20, IL33, LINC00619, MIR10B, SYT16, LOC728084, EOLA1-DT, LINC00423, LOC100506530, ZGLP1, INAVA,
SIGLECL1, COL19A1, CASP5, GOLGA6L2, LOC101927003, GREM1, RIPPLY3, LOC100130278, CTD-2118P12.1, SLC30A10, LOC401176, OR7A5, ZNF205-AS1

Down-regulated or lower (312):
PSG7, IGSF5, CPA1, REG3G, LONRF3, C22orf23, AFDN-DT, FKSG29, TGM3, NSAP11, GYS2, LOC647323, HSPB3, LTA, SMNP, ZIC2, LOC101929279, ADGRG7, MB, POT1-AS1, DKFZP566F0947, GPR61, CUBN, HPGDS, KRTAP4-5,
IVL, LINC00298, TTTY11, NAG18, FLJ12825, GUCA2A, ZMYND15, CYP7A1, OR5K1, HDX, FAM151A, CBLN2, CFAP90, SUGT1, F13B, FIGLA, ANKRD30A, ANXA2P1, MIR503, CCL3, ATP13A4-AS1, LOC101928940, SERPINF1, RNF183, DYDC2,
LINC00951, IL9, MLNR, CAND1.11, KRT23, FAM81B, PCSK9, SLC22A1, IP6K3, LOC100506995, SERPINB2, ANO10, BTNL8, LINC00886, LOC254028, CEACAM8, SLC2A10, LAMC2, KCNH1, LINC00221, EXTL1, AA06, COL16A1, DISP2, C7orf57,
LOC100507516, SH3GL1P1, LOC153577, DPPA2, LOC100129112, LINC00868, IFNA7, AADACP1, THSD7B, RAPSN, TNNI3K, FMO9P, NLGN4X, LOC100510453, LINC01512, LRRC63, SLC16A9, TULP2, LINC01019, LOC100130456, ANKRD31, LOC100132939, INSC, LOC100132319, MYADML2,
LINC01139, ZNF99, PCAT18, MYF6, ZNF750, LHX1, KRTAP4-6, LINC00421, LINC00555, SPMIP2, LIN28B, CXCL1, LINC01587, PKD2, RPL34-DT, MROH9, PRAME, CST5, FGF16, H2AC4, PLA2G7, MAGEC3, ATXN3L, ADGRA1, GREP1,
ZBED2, LOC401442, TSPAN8, ZNF542P, EMX2, MGC20647, FAM138C, LINC01816, GAGE12C, LOC101929144, SLN, PSG11, SPARCL1, OLIG1, LOC283435, PGGHG, LOC642313, DSCR4, EN2, RBPJL, EPHX4, HYMAI, DNAH17-AS1, LOC400622, PNMA8A,
UNC79, CAVIN4, LOC101929153, LINC01241, LOC101928626, PCDHB8, LIPF, COL24A1, SFTA2, FOXR2, IL12B, ROPN1B, IFNA13, GPAT3, C20orf173, LOC100509093, SPATC1, DEFA4, PCDHB2, CAPN11, SLC10A4, SERTM1, ADAM3B, CARD18, DKK1,
LETR1, LENEP, LOC101927814, IFFO2, LOC100287432, LOC152274, SLC26A4-AS1, LOC100287421, INHBE, PIK3R6, ALK, XK, LOC100128334, LOC101929529, DPP10-AS1, CORT, PRO1804, ZNF155, ALDH1A1, IL11, VSTM1, DLEU7-AS1, CFAP95-DT, LOC100509139, LOC442028,
TNFSF18, S100A14, APOF, NPPC, LRCH2, RBM24, DGCR5, CEACAM19, CASC23, TSPYL6, DAAM2, CELF2-AS1, POU5F1P4, SPOCK1, B4GALT2, LOC388456, ICAM4, LOC101928909, CDY2A, KCNH6, KCNB2, C14ORF81, KRT31, LOC100505718, FLJ90680,
SOX21, FRK, DDX4, BOLL, PABPC5, LINC00973, SLC25A21, LOC101927616, C10orf126, UBASH3A, ZNF662, CASC11, CTCFL, LOC339166, LOC100290036, IFNA10, POPDC1-AS1, LOC645188, MPIG6B, PIP, NT5C1A, PRDM13, OR5H1, USF1, MXRA8,
GPC5, ZNF479, IL26, POPDC2, GCSAML, LOC283112, IL17D, ELMOD1, GKN2, LOC100289061, LOC643623, C4orf54, SLIT1-AS1, LOC101927934, NEIL1, LOC286370, TMEM98, LOC440330, SMIM10L2B, BASP1-AS1, LOC400940, TMEM158, NUTM2D, KIF9-AS1, HTR1D,
PLPPR4, DKFZP667F0711, TAS2R38, ASB9, LOC100505801, CABCOCO1, LECT2, SHISA6, ARGLU1-DT, LOC221814, BPIFA1, EHMT1, GPR87, LOC100506267, IRX1, APLNR, LOC100131508, LOC101927416, MAGEB1, SOX8, LOC339807, SRPK3, LOC100505592, BPIFA4P, TMEM119,
ABHD12B, DKFZP547J0410, GAGE12E, LYPD1, LOC728475, LOC100505811, LINC00445, USP18, ST7-AS2, FAM53B-AS1, ZNF629, LOC101928211
